CPC001 HCC515 24H-bu 239 hydrochloride-10.0
Homo sapiens, Enrichr library LINCS L1000 Chem Pert

Set type: genes differentially expressed after treatment with a drug or compound
Resource: https://clue.io/

Up-regulated or higher (62):
DDR2, RAP2A, BEX4, LHCGR, WIPF2, ITPKA, RANBP9, ITGB4, CLSTN3, LYN, ELAVL4, FOSL1, HNF4A, CIB2, CYTH1, ATP2B1, DOCK2, DNAJA2, PCM1, PPP2R5D, CYP1A2, ELOC, PHKB, MAPKBP1, TBC1D1,
ETF1, GIT2, BUB1, ATP7A, ATXN10, CYP2E1, PNLIPRP2, FAM234B, BTBD2, IL16, NPBWR2, CACNG4, NCK2, ARFIP1, LEPR, CERS4, DNAH3, LGI1, LAP3, INF2, CACNG5, PRCP, SCCPDH, GNL3L, OR10J1,
C11orf71, SMYD3, SHTN1, PAGR1, ADRA1A, AGO2, ING1, ATOSB, CCL18, TRIM13, BTF3P11, C14orf93

Down-regulated or lower (99):
- CHRNA4 (cholinergic receptor nicotinic alpha 4 subunit)
- ANK2 (ankyrin 2)
- CACYBP (calcyclin binding protein)
- CD36 (CD36 molecule (CD36 blood group))
- INPP5D (inositol polyphosphate-5-phosphatase D)
- ABCA6 (ATP binding cassette subfamily A member 6)
- CREM (cAMP responsive element modulator)
- ADAM23 (ADAM metallopeptidase domain 23)
- MVB12B (multivesicular body subunit 12B)
- ALDH3A2 (aldehyde dehydrogenase 3 family member A2)
- NOSIP (nitric oxide synthase interacting protein)
- SH3BP5 (SH3 domain binding protein 5)
- ACSBG1 (acyl-CoA synthetase bubblegum family member 1)
- ARHGDIB (Rho GDP dissociation inhibitor beta)
- IGLV6-57 (immunoglobulin lambda variable 6-57)
- TFAP2A (transcription factor AP-2 alpha)
- CACNA1I (calcium voltage-gated channel subunit alpha1 I)
- ADCK2 (aarF domain containing kinase 2)
- BTBD1 (BTB domain containing 1)
- AP1M2 (adaptor related protein complex 1 subunit mu 2)
- GYG2 (glycogenin 2)
- XBP1 (X-box binding protein 1)
- PIK3R4 (phosphoinositide-3-kinase regulatory subunit 4)
- FUBP1 (far upstream element binding protein 1)
- CYP3A43 (cytochrome P450 family 3 subfamily A member 43)
- PUF60 (poly(U) binding splicing factor 60)
- DNAJC12 (DnaJ heat shock protein family (Hsp40) member C12)
- DCUN1D4 (defective in cullin neddylation 1 domain containing 4)
- CD84 (CD84 molecule)
- KIR3DL1 (killer cell immunoglobulin like receptor, three Ig domains and long cytoplasmic tail 1)
- NR3C1 (nuclear receptor subfamily 3 group C member 1)
- HFE (homeostatic iron regulator)
- GPR161 (G protein-coupled receptor 161)
- BCLAF1 (BCL2 associated transcription factor 1)
- TXNRD1 (thioredoxin reductase 1)
- LHX2 (LIM homeobox 2)
- AHSG (alpha 2-HS glycoprotein)
- ST6GALNAC2 (ST6 N-acetylgalactosaminide alpha-2,6-sialyltransferase 2)
- LHX1 (LIM homeobox 1)
- TM2D3 (TM2 domain containing 3)
- AHSA1 (activator of HSP90 ATPase activity 1)
- COL10A1 (collagen type X alpha 1 chain)
- AQP1 (aquaporin 1 (Colton blood group))
- FZD1 (frizzled class receptor 1)
- GRM4 (glutamate metabotropic receptor 4)
- APBB2 (amyloid beta precursor protein binding family B member 2)
- PXN (paxillin)
- EGFR (epidermal growth factor receptor)
- TRAPPC6A (trafficking protein particle complex subunit 6A)
- ATP5F1D (ATP synthase F1 subunit delta)
- COL11A1 (collagen type XI alpha 1 chain)
- ITIH4 (inter-alpha-trypsin inhibitor heavy chain 4)
- IFNW1 (interferon omega 1)
- ARHGAP35 (Rho GTPase activating protein 35)
- ALDH3A1 (aldehyde dehydrogenase 3 family member A1)
- GOLGA2 (golgin A2)
- COX7C (cytochrome c oxidase subunit 7C)
- GNA15 (G protein subunit alpha 15)
- PIGB (phosphatidylinositol glycan anchor biosynthesis class B)
- CARMIL1 (capping protein regulator and myosin 1 linker 1)
- IGF1R (insulin like growth factor 1 receptor)
- PEA15 (proliferation and apoptosis adaptor protein 15)
- ABCA5 (ATP binding cassette subfamily A member 5)
- CALU (calumenin)
- CA14 (carbonic anhydrase 14)
- IFRD1 (interferon related developmental regulator 1)
- CLEC11A (C-type lectin domain containing 11A)
- BTBD7 (BTB domain containing 7)
- CD47 (CD47 molecule)
- ARHGAP19 (Rho GTPase activating protein 19)
- EHD3 (EH domain containing 3)
- TFDP1 (transcription factor Dp-1)
- CDK16 (cyclin dependent kinase 16)
- CEBPB (CCAAT enhancer binding protein beta)
- TCERG1 (transcription elongation regulator 1)
- ALX3 (ALX homeobox 3)
- APAF1 (apoptotic peptidase activating factor 1)
- SLC37A4 (solute carrier family 37 member 4)
- DNASE1L1 (deoxyribonuclease 1 like 1)
- FOLH1 (folate hydrolase 1)
- CHPF2 (chondroitin polymerizing factor 2)
- CMAS (cytidine monophosphate N-acetylneuraminic acid synthetase)
- BET1 (Bet1 golgi vesicular membrane trafficking protein)
- BHLHE40 (basic helix-loop-helix family member e40)
- PROS1 (protein S)
- ADAMTS7 (ADAM metallopeptidase with thrombospondin type 1 motif 7)
- AICDA (activation induced cytidine deaminase)
- ARHGEF6 (Rac/Cdc42 guanine nucleotide exchange factor 6)
- ARHGAP22 (Rho GTPase activating protein 22)
- INHBE (inhibin subunit beta E)
- ATP2C1 (ATPase secretory pathway Ca2+ transporting 1)
- GPATCH3 (G-patch domain containing 3)
- ARHGAP25 (Rho GTPase activating protein 25)
- DTX2 (deltex E3 ubiquitin ligase 2)
- CENPS (centromere protein S)
- KCNJ12 (potassium inwardly rectifying channel subfamily J member 12)
- CIB2 (calcium and integrin binding family member 2)
- ZC2HC1C (zinc finger C2HC-type containing 1C)
- CREB1 (cAMP responsive element binding protein 1)
